# SPHK1

Organism: Homo sapiens
Source: Harmonizome dataset LINCS L1000 CMAP CRISPR Knockout Consensus Signatures
Set type: gene perturbation
Association: gene-gene associations by differential expression of gene A following perturbation of gene B
Measurement: gene expression by L1000 assay

sphingosine kinase 1. The protein encoded by this gene catalyzes the phosphorylation of sphingosine to form sphingosine-1-phosphate (S1P), a lipid mediator with both intra- and extracellular functions. Intracellularly, S1P regulates proliferation and survival, and extracellularly, it is a ligand for cell surface G protein-coupled receptors. This protein, and its product S1P, play a key role in TNF-alpha signaling and the NF-kappa-B activation pathway important in inflammatory, antiapoptotic, and immune processes. Alternatively spliced transcript variants encoding different isoforms have been found for this gene. [provided by RefSeq, Sep 2011] (NCBI Entrez Gene Database, 8877)

Increased expression (250):
COPS7A S100A8 FABP7 S100A9 VCAM1 CD59 BASP1 IGFBP4 TMEM158 MYBPC1 TCN1 FGFR3 SNCA FXYD3 TFPI PKM KRT6A ADO CXCL5 ENO2 BEX3 BCL2A1 PDLIM5 AKAP7 KRT5
LTF S100A12 BNIP3 CAPN3 TRIB2 CXCL14 KRT13 PPBP MB TPI1 IL1RN TNC SPRR3 TFF3 TIMM17B BAMBI SPRR1B TARP TFF1 AMACR SLC25A11 NTS RAD23B SLC6A8 ACTA1
CSTA SLC17A3 MAP7 FGR TNFAIP6 SLC5A6 SLCO4C1 CLCN3 KRT14 PKP1 TYRP1 DLGAP5 AK4 PITX3 SLN SUB1 SPON2 NPC2 ACP5 MLF2 M6PR MYL1 TTN AQP9 ZNF226
GSAP TBC1D4 MSMO1 GALNT1 SERPINI1 C1S MMP7 BPI PRC1 CST7 C1R PADI2 MUC5B SERPINB4 KRT6B CSF2RB SELL HBD SERPINB5 MMP12 PHB2 AKT3 LDB3 HMGCS1 DSG3
CXCL6 SRC RPA2 CXCL1 DYRK4 CSRP3 PDZK1 ERLIN2 ATP6V1D PDE4DIP NECAP1 BIN1 LYPD3 PFN1 NXT2 TMEM38B TRIM29 P3H2 ELF5 CKM TTK PLK1 ATP2A1 TCEAL1 PRKACB
AMD1 G6PD GLUD1 CPVL GM2A PYROXD1 FIS1 KRT15 QDPR PACSIN2 BNIP3L CDK1 PRPF4 GNG10 TRIM37 FBXO11 HPF1 CEACAM8 LINC00339 NNMT CENPU CDC20 GJA1 KRT10 ACTN2
SERPINB3 SNRPD2 FABP5 DLK1 CADPS2 IRF2 MYH2 PLA2G7 DCT GGH KRT17 LSM4 SH3BGRL CLCA2 RNASE1 LGR5 SCD PSIP1 HMMR EIF1AY PCOLCE2 TNNC1 ACE2 HPGD PLTP
NRN1 GALNT14 ENPP2 GPNMB DNASE1L3 PLEKHA5 PARVB ACSL1 ZNF274 LIG1 MPI APOBEC3B GSTA4 CALML3 COMMD8 FOXM1 LBR NUSAP1 MITF FOXG1 ROPN1B GRIA2 RAI14 SMPDL3A HSD11B1
DNAJA3 GCA ABHD6 EPHA4 RNPS1 NDUFB1 LPAR1 ALDH3A1 PTP4A2 TAPBPL RPA3 SERPINE2 NPAS2 ARG1 NES ATP5MF BBOX1 HNRNPH2 CRYAB RAPGEFL1 MYOT FOXJ2 ADORA2B APOD KAZN
NR2F2 DCXR KLHL41 MYL2 SLC25A4 LY86 MCM5 SPRR1A TPM3 SLC17A1 BIRC5 NDRG2 TP63 HMG20B IL33 SKP1 MMP9 SLC47A1 KAT7 KCNJ2 PKIG LY6D UQCR10 SFN COMMD4

Decreased expression (250):
HERPUD1, SSBP2, HSPA1A, EPCAM, KLF6, ASS1, GAB2, ISG15, CD55, HSPA6, NBPF10, CPE, DSP, AEBP1, PLAAT3, EGR1, MX1, MECOM, SYBU, SCG5, MYO1B, TRAM1, CPT1A, CCN2, COL11A1,
G0S2, COL15A1, PNN, RRS1, LRRFIP1, PBX3, PIEZO2, FLRT3, SGCE, ZNF423, FKBP5, TMT1A, BST2, SYNE3, SFRP4, NINL, INSR, SST, AKR1C2, LAMB3, SLC38A1, PEG10, SS18, BID, CDKN1A,
SERINC5, F2RL1, CYP4B1, BLNK, PER1, ABHD3, CALCA, ZC2HC1A, RABGGTB, HOXB6, NUDT9, LAMB1, MXRA5, STAT3, AOPEP, SERPINA5, FILIP1L, IL6ST, EIF5A, NEFM, TFPI2, FADS3, ID1, PTGER3, SNAI2,
MATN2, HSPH1, NDUFV2, MEN1, MDK, HSPB1, ARHGAP29, ANO1, LRRC41, MYL9, SC5D, MMP2, TIMP2, STIP1, HSPE1, ANKRD11, DDIT3, GRK5, ISG20, HSPA5, KCTD12, PXDN, ASPN, MLXIP, GOLM1,
PMAIP1, COL9A3, BTG2, SLIT2, ZNF665, PCP4, LAMP5, TGIF2, RFTN1, MCL1, CNPY3, CRABP2, MSLN, ACVR1, RIOX2, UCP2, BTG3, COL16A1, FOXD1, QPRT, POSTN, IRF7, VTCN1, ZNF232, IGFBP5,
SORL1, MZB1, ZFPM2, ID3, AGPAT5, VNN1, YWHAB, CPM, ZNF165, AKAP17A, MYRF, FNBP1L, DUSP6, TWIST1, ST6GAL1, ZNF721, PDZD2, KRT18, LTB, ABAT, MXD4, PEG3, GCH1, CUL3, VAMP5,
SERPING1, ZNF706, DGAT1, LTBP2, MUC16, WWC3, UBR5, FRS2, SLC43A3, OGN, NVL, ALDH1A3, GAS6, SLC27A3, IFI44L, PDCD4, KLF9, MICAL1, ROCK1, RBMS1, CLDN3, NREP, HSPA9, MAGEA1, MARCHF6,
TMC5, KLF7, TAP1, FUT1, RTN1, PMM2, TCP1, OAS3, LCP1, BMP2, MGP, ATP2A3, NID2, HACD3, AUTS2, SRSF10, ZBTB35, GNAO1, SCUBE2, NKX2-1, ZNF160, RBM39, PLK3, OSBPL2, ASNS,
ALAS1, ARMCX2, SP100, GULP1, AKR1C1, PGGHG, MDM2, RBM5, SPIN1, SULT1A1, TRIM22, FDX1, SNAP25, FLRT2, FBXO2, POU2AF1, MRPL18, MGAT4B, MAGEA12, NBEA, DUSP4, SCARB2, AGAP1, EIF6, TENM3,
ALDH2, EIF5, CRYBG3, HOXB2, HOMER2, WLS, RPL10, TES, CD37, XPO7, IRS1, ZNF281, MRC2, HTR3A, THBS2, MCM2, RCBTB2, ANKRD12, DNAJA1, CCND1, TNFRSF10B, SPPL2B, TJP3, EPB41L4B, EDNRA

Link: https://ncbi.nlm.nih.gov/gene/8877
